CPC005 PC3 6H-cgs 15943-10.0
Homo sapiens, Enrichr library LINCS L1000 Chem Pert

Set type: genes differentially expressed after treatment with a drug or compound
Resource: https://clue.io/

Up-regulated or higher (20):
- ERVMER34-1 (endogenous retrovirus group MER34 member 1, envelope)
- PRCP (prolylcarboxypeptidase)
- DNMT1 (DNA methyltransferase 1)
- TAFAZZIN (tafazzin, phospholipid-lysophospholipid transacylase)
- CYP1A2 (cytochrome P450 family 1 subfamily A member 2)
- SLC38A6 (solute carrier family 38 member 6)
- ATF1 (activating transcription factor 1)
- DTNA (dystrobrevin alpha)
- GPER1 (G protein-coupled estrogen receptor 1)
- MOCS2 (molybdenum cofactor synthesis 2)
- ANAPC5 (anaphase promoting complex subunit 5)
- CAT (catalase)
- HNRNPH3 (heterogeneous nuclear ribonucleoprotein H3)
- KLK8 (kallikrein related peptidase 8)
- ACSF2 (acyl-CoA synthetase family member 2)
- HAVCR1 (hepatitis A virus cellular receptor 1)
- ASAP2 (ArfGAP with SH3 domain, ankyrin repeat and PH domain 2)
- ARHGAP28 (Rho GTPase activating protein 28)
- SLC1A4 (solute carrier family 1 member 4)
- AMDHD2 (amidohydrolase domain containing 2)

Down-regulated or lower (32):
- ABCA5 (ATP binding cassette subfamily A member 5)
- ACACB (acetyl-CoA carboxylase beta)
- ANO10 (anoctamin 10)
- AP3S2 (adaptor related protein complex 3 subunit sigma 2)
- APMAP (adipocyte plasma membrane associated protein)
- ARID1A (AT-rich interaction domain 1A)
- ATP5MJ (ATP synthase membrane subunit j)
- BCL2L10 (BCL2 like 10)
- BLOC1S1 (biogenesis of lysosomal organelles complex 1 subunit 1)
- BMP7 (bone morphogenetic protein 7)
- C2 (complement C2)
- CAPN10 (calpain 10)
- CD7 (CD7 molecule)
- CEP57 (centrosomal protein 57)
- CTAGE1 (cutaneous T cell lymphoma-associated antigen 1)
- DAXX (death domain associated protein)
- DHRS2 (dehydrogenase/reductase 2)
- DNAH3 (dynein axonemal heavy chain 3)
- DSN1 (DSN1 component of MIS12 kinetochore complex)
- DYRK1B (dual specificity tyrosine phosphorylation regulated kinase 1B)
- EBF2 (EBF transcription factor 2)
- GFAP (glial fibrillary acidic protein)
- GP2 (glycoprotein 2)
- GUCY1B1 (guanylate cyclase 1 soluble subunit beta 1)
- H2AC11 (H2A clustered histone 11)
- HADHB (hydroxyacyl-CoA dehydrogenase trifunctional multienzyme complex subunit beta)
- LINC01565 (long independently transcribed non-coding RNA 1565)
- NOX1 (NADPH oxidase 1)
- PPP2R5D (protein phosphatase 2 regulatory subunit B'delta)
- RNPS1 (RNA binding protein with serine rich domain 1)
- XK (X-linked Kx blood group antigen, Kell and VPS13A binding protein)
- ZNF287 (zinc finger protein 287)
